Set: Furosemide_NCI-H2122
Species: Homo sapiens
Database: Harmonizome dataset Tahoe Therapeutics Tahoe 100M Perturbation Atlas
Description: Furosemide perturbation in NCI-H2122 cell line (Tahoe Therapeutics)
Set type: drug perturbation
Association: gene-drug perturbation associations by differential expression of gene following drug perturbation
Measurement: gene expression by RNA-seq

Increased expression (100):
- SAMD4A (sterile alpha motif domain containing 4A)
- ERC2 (ELKS/RAB6-interacting/CAST family member 2)
- ANXA2 (annexin A2)
- IGF2 (insulin like growth factor 2)
- LMO7 (LIM domain 7)
- SMURF1 (SMAD specific E3 ubiquitin protein ligase 1)
- KYNU (kynureninase)
- EPS8 (EGFR pathway substrate 8, signaling adaptor)
- ITGA2 (integrin subunit alpha 2)
- DSCAM (DS cell adhesion molecule)
- IQGAP1 (IQ motif containing GTPase activating protein 1)
- GRB10 (growth factor receptor bound protein 10)
- RBPJ (recombination signal binding protein for immunoglobulin kappa J region)
- ATP2C2 (ATPase secretory pathway Ca2+ transporting 2)
- B4GALT5 (beta-1,4-galactosyltransferase 5)
- MYO5B (myosin VB)
- NDRG1 (N-myc downstream regulated 1)
- EZR (ezrin)
- INPP4B (inositol polyphosphate-4-phosphatase type II B)
- ARIH1 (ariadne RBR E3 ubiquitin protein ligase 1)
- AFF1 (ALF transcription elongation factor 1)
- DIAPH1 (diaphanous related formin 1)
- PLCB1 (phospholipase C beta 1)
- MARCHF6 (membrane associated ring-CH-type finger 6)
- DCBLD2 (discoidin, CUB and LCCL domain containing 2)
- ANKRD12 (ankyrin repeat domain 12)
- IGF1R (insulin like growth factor 1 receptor)
- REV3L (REV3 like, DNA directed polymerase zeta catalytic subunit)
- MYO1E (myosin IE)
- PPARD (peroxisome proliferator activated receptor delta)
- TJP1 (tight junction protein 1)
- MAGI2 (membrane associated guanylate kinase, WW and PDZ domain containing 2)
- ARHGAP21 (Rho GTPase activating protein 21)
- CREBBP (CREB binding lysine acetyltransferase)
- NPAS2 (neuronal PAS domain protein 2)
- FAT1 (FAT atypical cadherin 1)
- BACE2 (beta-secretase 2)
- ASAP2 (ArfGAP with SH3 domain, ankyrin repeat and PH domain 2)
- GPCPD1 (glycerophosphocholine phosphodiesterase 1)
- DSPP (dentin sialophosphoprotein)
- STRN3 (striatin 3)
- LAMB3 (laminin subunit beta 3)
- BTBD9 (BTB domain containing 9)
- LRMDA (leucine rich melanocyte differentiation associated)
- TNFAIP8 (TNF alpha induced protein 8)
- GPRC5A (G protein-coupled receptor class C group 5 member A)
- SEC31A (SEC31 homolog A, COPII component)
- MUC16 (mucin 16, cell surface associated)
- PITPNC1 (phosphatidylinositol transfer protein cytoplasmic 1)
- LRRFIP1 (LRR binding FLII interacting protein 1)
- IFIH1 (interferon induced with helicase C domain 1)
- RYBP (RING1 and YY1 binding protein)
- USP53 (ubiquitin specific peptidase 53)
- DDX60 (DExD/H-box helicase 60)
- NAMPT (nicotinamide phosphoribosyltransferase)
- PDLIM5 (PDZ and LIM domain 5)
- OFD1 (OFD1 centriole and centriolar satellite protein)
- C3 (complement C3)
- EGR1 (early growth response 1)
- RAB11FIP1 (RAB11 family interacting protein 1)
- ANKRD11 (ankyrin repeat domain 11)
- RNF213 (ring finger protein 213)
- CEMIP (cell migration inducing hyaluronidase 1)
- BIRC6 (baculoviral IAP repeat containing 6)
- MGAT5 (alpha-1,6-mannosylglycoprotein 6-beta-N-acetylglucosaminyltransferase)
- PRKCSH (PRKCSH beta subunit of glucosidase II)
- SYNGAP1 (synaptic Ras GTPase activating protein 1)
- EXOC1 (exocyst complex component 1)
- SLC2A3 (solute carrier family 2 member 3)
- ADAM10 (ADAM metallopeptidase domain 10)
- HLA-A (major histocompatibility complex, class I, A)
- GPC6 (glypican 6)
- SPAG9 (sperm associated antigen 9)
- SRI (sorcin)
- SCAF11 (SR-related CTD associated factor 11)
- CTNNA1 (catenin alpha 1)
- F3 (coagulation factor III, tissue factor)
- USP34 (ubiquitin specific peptidase 34)
- DYRK1A (dual specificity tyrosine phosphorylation regulated kinase 1A)
- PPP3CA (protein phosphatase 3 catalytic subunit alpha)
- TXNIP (thioredoxin interacting protein)
- RUNX1 (RUNX family transcription factor 1)
- P4HA1 (prolyl 4-hydroxylase subunit alpha 1)
- CUX1 (cut like homeobox 1)
- BMAL2 (basic helix-loop-helix ARNT like 2)
- SLTM (SAFB like transcription modulator)
- IMMP2L (inner mitochondrial membrane peptidase subunit 2)
- H3-3B (H3.3 histone B)
- JUP (junction plakoglobin)
- LRBA (LPS responsive beige-like anchor protein)
- CDYL (chromodomain Y like)
- DUSP4 (dual specificity phosphatase 4)
- B2M (beta-2-microglobulin)
- MFF (mitochondrial fission factor)
- MAST4 (microtubule associated serine/threonine kinase family member 4)
- MYO6 (myosin VI)
- VCL (vinculin)
- CNKSR3 (CNKSR family member 3)
- CELF1 (CUGBP Elav-like family member 1)
- NFAT5 (nuclear factor of activated T cells 5)

Decreased expression (100):
FN1, HSP90AA1, FTL, NALF1, VIM, HSPA5, IGFBP3, RPLP1, SPTBN1, TRIO, RPS16, MACF1, TMSB10, FMNL2, STC1, KCNMA1, SQSTM1, RPL35A, BTG1, HSP90B1, RPL5, RPS6, MMP12, FBF1, MMP1,
SERPINE1, RPL26, PABPC1, SBF2, POTEF, KRT17, HSP90AB1, SOX4, HIF1A, ARPC2, ATOSA, CEACAM6, MT2A, NUCKS1, MORF4L2, LDHA, CALR, KPNB1, BZW1, OXR1, ACTG1, CALM1, ADM, SLC25A37, NUFIP2,
TXNRD1, RPL19, CDK17, CEACAM5, FBXO11, LUC7L3, RPL4, IER3, ANKHD1, ELF3, MON2, RPL38, SET, SMAD3, PTP4A2, PAPPA, YTHDC1, FAM13A, ADAMTS6, UGCG, YWHAZ, ITPR1, RPS2, UBC, JMJD1C,
SSBP2, S100A6, KANSL1, TMOD3, STAU2, NPTN, LIMCH1, ANO6, SEMA5A, RPL37, SUPT3H, CAMTA1, YWHAB, HSPD1, HNRNPH1, DIAPH3, RAB10, RBMS3, ABCA1, UBA6, GPHN, RPL11, RACK1, XPO1, TPI1
